Organism: Homo sapiens
Source: Harmonizome dataset LINCS L1000 CMAP Chemical Perturbation Consensus Signatures
Set type: small molecule perturbation
Association: gene-small molecule associations by differential expression of gene following small molecule perturbation
Measurement: gene expression by L1000 assay

Increased expression (325):
HTR1E, LHPP, SMG1, FLCN, GLOD4, SLC44A1, ANKRD49, FRMPD4, COX11, H1-0, BCAS1, GRM3, NDUFAF7, UNC13A, PDP1, SCGB2A2, CPNE1, ZNF430, BDH1, DCAF13, SRPRB, C7, ZNF669, ZNF410, KHDRBS3,
TTLL7, TUBD1, MOBP, LPAR4, DNAJB14, SYCP1, KPNA1, STXBP2, ARF6, BAHCC1, TYW2, NUBPL, CAMKMT, CCND1, ENC1, SEM1, MYF5, HTR2A, ABCB1, SCAI, MYT1L, VPREB1, RIMBP2, TLR5, RYBP,
CHML, DCAF16, KCNJ8, LAMTOR3, ADSS2, NTAQ1, CACNG3, ZNF224, ENOX1, ELAVL3, DLGAP2, PTPN1, NUFIP1, RGS4, ATG10, VEZT, HADHB, METTL8, CNKSR2, TRIM23, ADGRB3, SLC18A1, PRPS2, NPPB, PPP3R1,
GTF2H3, NDUFAF5, DSCC1, ZNF345, GNA12, S100A14, SYN3, CUL5, RPP40, PTRH2, PID1, MRPL52, EDIL3, CRCP, PIN4, SH2D3C, NPY, MEGF9, BCAT1, STMN2, ASB8, FGF12, C21orf91, AOX1, HK2,
MOG, RAB3GAP1, PLCB4, SIGLEC8, ZNF85, GUSBP3, CRYZ, IFT22, RPH3A, GEMIN8, CNOT7, NIP7, GABRA1, ZNF443, HCRTR2, TTC1, TTBK2, SLC19A4P, LDAF1, RIMS2, SMURF2, NLRP3, CACNB4, KCNK3, GATC,
NPRL2, SCGB1D2, AZIN1, MCM4, GRIA3, EGR1, SLC25A17, CC2D2B, LRRC37A3, DGKI, EPB41L4B, ISG20L2, DGKB, CRYGD, FFAR2, YARS2, RBM12B, ACVR2A, TXNL1, POLR1F, TAF1B, COA7, KIAA0586, ADGRE3, SUMO4,
DBH, PCLO, MTUS2, PHC3, CCN3, TAS2R4, WDCP, ETS2, ITGA1, DACT1, PRKAA2, CDK5R2, RFPL1S, SNAP91, GNL3L, UAP1L1, ACE2, POLR1D, TMED2, CNGB3, C1orf50, WSB1, CNPY4, ADGRF1, SHC3,
ENTREP2, LAT2, EIF1AX, SNRPN, ABHD18, CDC42EP3, NUDT7, NR1D2, MAB21L1, CCNB1IP1, FOXO4, CDK6, NME6, ZNF136, OR7A5, TAF1D, CAMLG, SPACA1, TNNI3K, ZNF426, RUFY3, ZNF639, H2AZ1, MTARC2, CDHR1,
SPRYD7, ZKSCAN7, KRT12, GGPS1, LEFTY1, VNN1, CHGB, UNC5C, ZZZ3, PUM2, TRMT112, TRIAP1, ADGRE2, REEP5, NOC3L, SPIN1, VIP, CYP11B2, ANKRD46, OGFOD1, FAM163A, ATRNL1, IGF2BP1, DNMT3B, GPR157,
AP1AR, GNAO1, KIF1A, ADAMDEC1, ZNF536, IQCC, CNPPD1, RAD51B, USP49, KIAA0319L, RIOX2, FAIM2, HUNK, TASL, CHRNB1, NBEA, DNAJC9, SCN2B, SSPN, MRM3, HSD17B7, SMIM2, EBAG9, ACADSB, CYP20A1,
ARMCX5, RGN, ABCA11P, PLS3, ZNF493, ITPR1, VPS13A, JUP, CDKN2AIP, FPGT, SEC14L5, CELF3, CLIC2, ZNF506, SFPQ, DYNC2LI1, STARD13, CACNA1D, RNF19A, UBE2W, GPBP1L1, CNTNAP2, PRPF4, DOCK5, C10orf88,
TFAM, EXT1, CYP7B1, KPNA5, ZNF696, TEX13A, GREM1, PLPPR4, POLD3, IDS, HES2, AAK1, ZXDB, THUMPD2, NXPE4, PRR5L, TSPAN2, RSL1D1, TREM1, CEP83, MYL10, SDAD1, LDB3, CDKL1, PPARA,
ZBTB43, UBE2NL, PPFIBP1, VAPA, ADPRM, CEP295, IGFBP7, CARTPT, C2CD2L, TBX6, QTGAL, NSG2, UBIAD1, BLNK, DCUN1D1, TIMM8A, SP4, FXR1, NFAT5, GPR22, RDH14, CCNJL, SSTR3, CEPT1, CHRM3

Decreased expression (248):
FEZ1, UBE2L6, HLA-B, COLEC12, RAMP2, HDAC4, ENOSF1, HLA-C, NLRP2, ATP5IF1, ZNF106, MDFIC, PSMB8, ERCC5, HEY2, TNNI3, PXN, TNFRSF25, DRC11, CLASP1, OSBPL11, ARHGEF11, RERE, ALDH1A2, IFI16,
NYNRIN, EFNB3, PCDHGA3, KANSL3, MYO10, WASF2, BAZ1B, BMERB1, TEKT2, GPR161, EGFR, ZNF516, TMEM131, GH1, PARP4, IGFBP3, REC8, SRGAP3, SETDB1, SUPT20H, NAA11, TCEA2, SOX13, TRPC2, SMARCC2,
ST7, CTSB, CIDEC, ESPL1, COASY, LRP4, SOHLH2, TBX1, MYOZ1, PCDHA5, ALX1, ASCC3, AGPAT1, FAM107A, FYN, HTATIP2, NELFE, SCAMP3, ADGRG2, MPDZ, CS, RASIP1, MAF, GYG2, MYH6,
DPY19L1P1, NCSTN, TAPBPL, AMHR2, ATP9B, ABCD1, PCDHA3, CSH1, HLA-F, CLK2, TMEM74B, TAL1, NSG1, NELL2, CBS, MTMR1, HADHA, POMC, ECH1, RTCA, TRAPPC10, HRH3, LOXL3, TPP1, PYGL,
CLEC16A, HLA-A, ZNF467, HBZ, PDIA4, GALR2, HLA-G, LEF1, CRNN, NFATC4, MFAP2, ALOX15, PLAA, TRAF3, UBAP2L, PLCG1, STX16, DHX8, STXBP1, RSPH14, ST14, KLHDC10, GPR173, STAT6, FAM20B,
TRANK1, SLC67A2, IGF2R, ZNF609, TCF12, GNAL, WNT6, PCDHGA9, TNKS, RABGGTA, CD81, TRIM68, BAG6, ENTREP3, CLTA, TGM2, PCDHB6, MIA, PPP1R17, SGK2, CLSTN1, PRRX2, TIMELESS, COBL, UPK1B,
TMEM132A, HIP1, PPP1R1A, NIPSNAP1, VAMP5, EML3, ADGRG6, ZNF839, C1QL1, ITGAL, ADPRH, CIDEA, GCN1, SPG11, JAG2, SLC7A7, CCDC70, FXYD1, ASAP3, ACE, RAP1GAP, RIPK4, GOLGA3, PSMB9, CD36,
TCIRG1, HTATSF1, GPD1, KLK13, FGD1, PRAME, AP2A2, CDA, FBXL5, SEMA4D, PARVB, APOL6, TGM3, CASS4, HROB, SMPD1, HERC1, PHF10, YIPF3, MFGE8, PLEKHA6, PGAP1, EPHB1, LRRC36, SOAT2,
CTNNBIP1, CCL1, TAPBP, CALCB, ITGB7, PSMD1, PRKAR2B, MYH7, PCOLCE, PFKFB1, CAPRIN1, SLC35E2B, PITPNM3, YES1, RAP1B, IQCE, DISC1, CHPF2, ARL4C, TUBG1, TRAF4, MDC1, GDF5, FNBP4, DDR1,
HSPG2, INPPL1, DTNA, TMEM8B, TEX261, CSNK2B, SLC22A5, TEF, ARHGEF15, WWTR1, EPB41, CLIP3, ITPR3, MOGS, TDRKH, SMPDL3B, NOTCH2, MXD4, LAMA4, ATP5F1B, ATP2C1, KAZALD1, CRYAB

Set: BRD-K25328765
